# Widespread Two-Dimensional 2D Nanosilicates GSE108638 1

Organism: Homo sapiens
Source: Enrichr library RNAseq Automatic GEO Signatures Human
Set type: genes differentially expressed between conditions of a GEO RNA-seq study

Up-regulated or higher (250):
ABCC3, ABTB1, AC010970.2, AC104534.3, ACAN, ACVR2A, ADM2, AL513523.1, AL513523.2, AMIGO2, ANGPT4, ANGPTL4, ANKRD10, ANKRD37, ANXA8L1, AP003419.11, AP2S1, ARRDC4, ASNS, ASS1, ATF4, ATP10A, ATP5F1E, BAX, BGN,
BLCAP, BSCL2, BTG1, C1QTNF3, CARS1, CCZ1B, CDKN1A, CEBPB, CEBPD, CERS5, CH507-9B2.9, CHAC1, CHPF, CILP2, CIRBP, CLEC2D, CLIC3, CLTB, CLTCL1, COL11A1, COL12A1, COL8A2, COMP, COPZ2, COXFA4L2,
CPSF4, CRLF1, CRYAB, CSRP2, CST3, CTD-2192J16.22, CTD-2369P2.12, CTPS1, CTSD, CTSF, CXCR5, DAPK1, DCLK2, DDIT3, DDIT4, DEPP1, DNAJC1, DPYSL2, DYSF, ECH1, ECI1, EDF1, EFHD1, EIF1, EIF4EBP1,
ELN, EPDR1, EPHX1, EXOSC6, FAM110A, FAM156B, FBLN5, FBXO32, FER1L4, FLG, FLRT2, FNDC1, FSTL3, FTH1, FTL, GADD45A, GARS1, GBA1LP, GDF15, GOT1, GP1BB, GPC4, GPCPD1, GRN, GTF2IP1,
GTPBP2, HAPLN3, HAS1, HAUS7, HAX1, HERPUD1, HMGB2, HMOX1, HTRA1, ID3, IDUA, IFITM10, IGF2, IGFBP2, IGFBP3, IGFBP4, IGFBP7, INAFM1, INKA2, ISCU, ITGB2, IVNS1ABP, KCND3, KCNE4, KLC1,
KLF2, KRT14, KRT16, KRT17, KRT7, LARP6, LCAT, LDHA, LIMS2, LRRC37A3, LUC7L, MAP1LC3A, MDFI, MFAP2, MFAP4, MFAP5, MFGE8, MMP24OS, MT-ATP6, MT-CO3, MT-CYB, MT-ND1, MT-ND3, MT-ND6, MTATP6P1,
MTND2P28, MTRNR2L1, MTRNR2L6, MTRNR2L8, MUC1, NAIP, NBL1, NDRG1, NDUFAF8, NNMT, NPAS1, NPIPA1, NPIPA5, NPIPB3, NPIPP1, NQO1, NR2F6, NRG1, NUPR1, PABPC1L, PALM, PCK2, PDGFRB, PGF, PHGDH,
PIDD1, PITX2, PLAC9, PNPLA2, PODN, PODNL1, PPDPF, PPME1, PPP1R14A, PPP1R3C, PTGDS, PTGES, PTPRU, PTTG1IP, QRICH2, RARA, RCAN1, RCC2, RHBDD2, RNF181, RNF187, RP11-206L10.2, RP11-231C14.4, RP11-295K3.1, RP11-298I3.5,
RP11-468E2.1, RP11-542C16.2, RP11-572P18.1, RPLP2, RUSC2, S100A11, SEPTIN11, SEPTIN5, SERPINE2, SESN2, SLC1A5, SLC3A2, SLC48A1, SLC6A6, SLC7A11, SLC7A5, SMOC1, SNHG32, SNRNP70, SORBS2, SRXN1, STC2, SULF2, SYNPO, SYT15,
TAFA5, TALDO1, TECRP1, TEX264, THBS3, TLCD2, TOMM7, TPD52L1, TPM2, TRIB3, TSC22D3, TSPAN15, TUFT1, TXNDC12, TXNIP, UBE2V1, UCHL1, UNC5B, UPK3BL1, UPP1, WARS1, WDR83OS, XRCC3, YPEL3, ZACN

Down-regulated or lower (250):
ABHD2, ABI3BP, AC005943.2, AC008522.1, AC090094.1, ACSL4, ACTR3, ADAM12, ADAM19, ADAM9, ADAMTS1, ADAMTS12, ADAMTSL1, ADD3, AFAP1, AKAP12, AL109923.1, AL513122.2, ALCAM, ALDH1A3, ANPEP, ARHGAP29, ARNT2, ARSJ, ASAP2,
ASPH, ATP11A, ATP13A3, ATP2A2, ATP2B4, ATP8B1, BACH1, BCL9L, BMAL2, BZW1P2, C1QTNF1, C3, C5orf24, CA12, CAMK2D, CAPN2, CCBE1, CCDC80, CCL2, CD82, CDCP1, CDH13, CEMIP, CEP170, CFAP97,
CHSY1, CLDN11, CLIC4, CLIP2, CNTNAP1, CORO1C, CRIM1, DAG1, DCBLD2, DDX21, DDX3X, DHFRP1, DKK1, DLG1, DNAJB4, DOCK10, DOP1B, ECE1, EDEM3, EEA1, EFEMP1, EGF, EGFR, EGR1, EIF2AK4,
EIF3A, ELF1, EMILIN1, EMP1, ENAH, EPG5, EPHB2, EXOC7, F2R, F2RL1, FASN, FGF5, FKBP14, FMNL2, FN1, FRMD4A, FRMD5, FYCO1, FZD6, GALNT15, GALNT5, GALNT6, GDF5, GFPT2, GJA1,
GLIPR1, GNPTAB, GOLIM4, GOLM2, GTF2I, H3P6, HAS2, HEG1, HIF1A, HK2, HMGA1, HMGA2, INSIG1, IPO7, IQGAP1, ITGA2, ITGA4, ITGA5, ITGAV, ITGB1, ITGB1P1, ITGB3, ITPR3, ITPRID2, KCNK2,
KCTD20, KIAA1755, KIF5B, KLF13, KLF6, KLHL5, LAMB1, LAMC1, LDB2, LDLR, LIMS1, LMAN1, LOXL4, LRIG1, LRRC17, LSM12P1, LTBP1, LTBP2, LXN, MAN2A1, MAP3K7CL, MAP4K4, MBNL2, MEDAG, MET,
MICAL2, MPDZ, MTHFD1, MYLK, MYO10, NAMPT, NAV2, NEK7, NOMO3, NOTCH2, NRP1, NRXN3, NT5E, OXTR, PANK3, PCDHGA12, PDCD1LG2, PDGFRA, PDLIM5, PDP1, PEAR1, PEDS1-UBE2V1, PHLDA1, PIEZO2, PJA2,
PKD1P5, PLAU, PLK2, PLS3, PLXNA4, PODXL, POSTN, PPFIBP1, PRRX1, PTPN11, PTPRB, PTPRF, RAC2, RALGPS2, RASSF3, RECK, RECQL, RGS4, RP11-529K1.3, RP11-574F21.3, RP11-958N24.1, RPL22L1, SACS, SBF2, SCD,
SEC23A, SEC24A, SEC24D, SEMA3C, SERPINE1, SGK1, SH3RF2, SIPA1L3, SKIC3, SLC14A1, SLC38A2, SLFN11, SOCS5, SOD2, SPOCK1, SRCAP, SRPX, SRPX2, STK38L, SULF1, SVIL, TANC1, TBC1D8B, TCAF1P1, TENM2,
TFPI2, TFRC, TGFBR2, TGM2, THSD4, TMED7, TMEM158, TMEM200A, TNC, TNFAIP3, TNFRSF11B, TOP2A, TRAK2, TRAPPC10, TRIO, TWSG1, UGCG, USP32, USP53, UTRN, VGLL3, ZBED6, ZBTB38, ZEB1, ZFP91

Study: GSE108638
